ZNF736
Homo sapiens, CM4AI KOLF21J CRISPRi Gene Perturbation Atlas, Harmonizome

Up-regulated genes (272):
ACKR1, ACTR3C, ADAM7, ADAMTSL5, ADH1B, ADM2, ADRB3, AGR2, AJM1, AKR7A3, ALDH3B1, ALOX5AP, ANGPTL6, ANKRD34A, ANKRD7, ANO9, ANXA8, AQP7, ARHGDIB, ARR3, ASB10, ASB4, ASPA, AVPR1B, AWAT1,
BBS1, BIRC3, BMPR1B, BRINP3, C10orf90, C2orf66, C2orf92, CA3, CA7, CATSPERZ, CCDC17, CCDC71, CCL17, CCR8, CD163, CD19, CD2AP, CDC45, CDCP2, CDH5, CDKN2B, CEACAM21, CEACAM8, CEP295NL, CFD,
CFH, CHMP1A, CLCA1, CLDN16, CMPK2, COL16A1, COL6A5, COMMD10, COX4I2, COX8C, COXFA4L2, CPB2, CRYBA1, CSNK1G3, CSRP3, CTSS, CUX1, DCAF12L2, DCST1, DDX4, DEFB131B, DERPC, DHH, DICER1, DIPK1C,
DLX4, DMRTC1B, DNAAF3, DNAJB7, DNAJC25, DNTT, DOHH, ECM1, EFCC1, ELOA2, EPCIP, ERAP2, FABP12, FAM228A, FAM81B, FCGR2A, FMO3, FMOD, FUT6, FXYD3, FZD1, GABRA4, GABRR2, GALNT15, GALNT5,
GATA2, GCNT3, GFAP, GGN, GH1, GIMAP4, GJB5, GPR149, GPR26, GPR52, GPRC5D, H1-6, H3C14, H4C13, HES3, HES7, HIBADH, HIC1, HKDC1, HPGDS, HPR, HTR1B, IBSP, IKZF2, IL22RA2,
IMMP2L, IRF5, IRGM, KBTBD2, KIF21A, KLHDC7A, KLHL6, KLK4, KLK6, KLK9, KNDC1, KRT23, LAIR1, LGALS2, LHX5, LRRC10B, LSM10, LY6K, LYPD5, MAGEA2, MAGED4, MAGOHB, MAMLD1, MAN2B1, MAP3K19,
MECOM, MEOX2, MINPP1, MLN, MORN5, MROH6, MS4A18, MST1, MT1G, MYF5, MYOM3, NCF1, NLRP8, NPIPA8, NSD2, NUDT22, NUDT6, NUP210, NUSAP1, OLFML2B, OR10AG1, OR2A12, OR2A42, OTOP3, PACS2,
PADI6, PAX6, PCDHA2, PCDHGB5, PEAK3, PEX2, PHOX2A, PLPP4, POLQ, POLR2L, POU4F1, PPP1CC, PPP1R2B, PRM1, PRR3, PRRG2, PRSS21, PSD2, PSPN, PTPN20, PYGL, PYHIN1, RAB7B, RANBP3L, RASA4,
RBM33, RET, RFPL3, RGPD3, RMP24, RO60, RPRD2, RTN4RL2, SAAL1, SCFD1, SERPINA11, SERPINA5, SHBG, SKOR2, SLAMF6, SLC22A14, SLC2A5, SLC4A1, SLC5A7, SLC71A1, SLC7A6, SLCO1C1, SMAD4, SMIM43, SMPD1,
SPDYE6, SPEM1, SPMIP10, SRGN, SST, SSTR1, TBC1D28, TBX22, TEKTIP1, TEX53, TGM1, TGM3, TGM6, THEMIS, THNSL1, TIMM17A, TMCC3, TMEM102, TMEM106C, TMEM221, TMEM238L, TMEM71, TMOD4, TMPRSS12, TMPRSS7,
TNFSF10, TNNI2, TRIM11, TRIM29, TSSK4, TUBB1, UNC45B, VCX3B, VWF, WFDC6, WNT2, WNT8B, WT1, ZC3H12D, ZCCHC17, ZDHHC22, ZIC4, ZNF541, ZNF556, ZNF800, ZNF862, ZSWIM4
